Organism: Mus musculus
Source: Enrichr library RummaGEO DrugPerturbations 2025
Set type: genes differentially expressed after treatment with a drug or compound
Resource: https://rummageo.com/

Up-regulated or higher (178):
Adam10, Aftph, Akap7, Akt3, Ankib1, Ankrd12, Arap2, Arhgap5, Ark2n, Armc1, Ascc3, Bbs9, Bckdhb, Birc6, Brinp3, Cbx5, Ccdc171, Cdc14b, Cdk17, Cdyl, Cep85l, Clasp2, Cog5, Creb1, Crebrf,
Csde1, Dcun1d1, Dennd1b, Dmd, Dop1a, Drd1, Dync2h1, Eef1b2, Eif4b, Eif4e3, Elf2, Epha4, Erbin, Ezh2, Fam199x, Fars2, Fat3, Fbxo30, Fer, Fgf14, Foxn2, Galnt1, Glcci1, Gm21992, Gpr37l1,
Gtf2a1, H1f1, H2ac20, H3c13, Hif1a, Hycc2, Il1rapl1, Il33, Itch, Kansl1l, Klhl11, Klhl5, Klhl9, Kpna1, L3mbtl4, Lrba, Lrig2, Lrp1b, Lrp6, Pcm1, Mbnl1, Med13, Mettl9, Mga, Mier1,
Mipol1, Mkln1, Myo6, Nbeal1, Nkain2, Nr3c1, Pcf11, Pdp1, Pfdn5, Phf21a, Pik3c2a, Pik3r3, Pkn1, Pmepa1, Pms1, Pnpla8, Ppp1cb, Ppp2r3a, Prdm5, Prkd3, Prkdc, Ptpn4, Ptprd, Ptprz1, Qdpr,
Qki, R3hcc1l, Ralgapa1, Ranbp2, Rasa2, Rbm4, Rc3h2, Rev3l, Rlim, Rnf141, Rnf7, Ro60, Rpl10, Rpl27a, Rplp1, Rprd1b, Rps20, Rps23, Rps29, Rps3, Rps3a1, Rps4x, Rps5, Rps6kc1, Sacs,
Scaper, Scn1a, Sergef, Serinc5, Slc16a1, Slc16a14, SLCO6A1, Smad5, Smarca1, Smchd1, Snu13, Sp1, Spock3, Spopl, Spred1, St7, Rp2, Strn3, Syt14, Taok1, Tasp1, Tdrd3, Thrb, Tmed7, Tmem33,
Tmem41b, Tmem87a, Tnks2, Trpt1, Ttc33, Tulp4, Ube3a, Ube3d, Usp9x, Vps13a, Vps13b, Wapl, Wnk1, Wnk3, Yes1, Zbtb41, Zfp148, Zfp407, Zfp638, Zfp770, Zfx, Zfyve9, Zhx1, Zmpste24, Zmym2,
ZNF644, Zranb1, Zzz3

Down-regulated or lower (546):
ZNF25, Runx2, Prm2, Scg2, Atg16l2, Or6b1, Mrpl41, Ccr10, CYP21A2, Cartpt, Epcam, Stmnd1, Muc21, Ptpro, Urad, Aprt, Coch, Tgm6, Sftpd, Lipc, Pnma8c, Adgrg5, Cdh17, Ankrd53, Fbf1,
Serac1, Ccdc70, Dgkq, Fchsd1, Slx9, Gata1, Kansl3, Fanca, Actg2, Kmt2d, Gpsm1, Pla2g1b, Yju2b, Id4, Cd164l2, Lyve1, Or4p4, Rac3, Ift22, Mea1, Sox14, Rnf25, Pi15, Or51g2, Aqp7,
CIST1, Mrgpre, Dcdc2c, Pgm5, Rspo4, Mib2, Xdh, Gpc3, Klf5, Rimbp2, Pask, Bpifb6, Trmu, Carmil3, Dnase1l3, Crip2, Spata19, Enkur, Wdr62, Erln, Sgsm3, Lactbl1, Brd9, Cldn25, Spatc1,
Sbsn, Tmem91, Mybl2, Aloxe3, Itih1, Numbl, Ttll8, Arid3c, Ca1, Cdhr3, Hesx1, Kprp, Cep250, Pou6f2, Esyt3, Uba5, Sfxn3, Slc22a3, Bco1, Acsm5, Iscu, Ryr1, Dctn2, L1td1, Gadd45g,
Serpina6, Prdm14, Hap1, Zwint, Nlrp6, Txnrd2, Spag7, Veph1, Or52r1, Pigr, Zan, Galp, Cers4, Sh2d4a, Ccdc107, Myh2, Fermt1, A1cf, Hook2, Mrpl34, Eaf2, Slc12a3, Proc, Msx1, Or13j1,
Lzts3, Crcp, Mvb12a, Ranbp3l, Evl, Cimip5, Tfec, Rnf207, Ppig, Zcchc12, Isca2, Cpz, Prss54, Pla2g3, Riiad1, Scn3b, Psip1, Slco2a1, Or5i1, Cfap144, Tmem212, Klf17, Tinag, G6pc1, Crhbp,
Mael, L3mbtl1, Th, Plac1, Rgs11, Gch1, Sfxn4, Ccr3, Slc17a8, Nrip3, Celsr3, Fer1l6, Setd4, Dlx4, Pmfbp1, Evi5l, Stoml1, Clcf1, Rufy2, Trpv5, Limk2, Lbp, Nr2e1, Pou4f3, Iqcc,
Mroh7, Syne1, Npw, Tfr2, Fst, Gpatch11, Rtp2, Fabp3, Pold4, Irs4, CMTM2, Nkx1-2, Ankrd11, Flg, Gsg1l, Cpne7, Pcbd1, Grk1, Celf4, Tm7sf2, Jak3, Spata16, Slc6a3, N4bp2l1, Siglecl1,
Duoxa2, Fgf6, Ypel4, Trir, Fgf16, Mrpl12, Cyb561d1, Fbxl2, Papln, Tph2, Scgn, Cidec, Kcnh4, Rhbdl1, Dpys, Cox6b1, Klkb1, M1ap, Diaph3, Egf, Cant1, Etfbkmt, Ccdc157, Spata21, Dgkz,
Fev, Slc2a4, Fbll1, Zfr2, Hexd, Cdh26, Muc2, Hormad2, Tceal5, Rnase6, Sh2d2a, Dnase2b, Catsperb, Abcb11, Fbln1, Tub, Rgl2, Slc13a4, Mrpl54, Gml, Foxi1, Sst, Trem1, Gcg, Cacna1s,
Cilp, Izumo4, Prkrip1, Slc9a3, Slc14a2, Pou2f2, Klk5, Arsi, Or2h2, Slc30a3, Tgm3, Armc9, Gpr33, Rtp1, Adprhl1, Celf3, Dvl1, Noto, Acp6, Ndrg4, Dsc2, Onecut3, Snx32, Nemf, Lrrc75b,
Kctd14, Krt2, Zmym3, Tcl1, Wdr97, Ltk, Scn10a, Uros, Mob3c, Selp, Camk1, Triml1, Lrpap1, Six3, Ggta1, Lhcgr, Igf2bp1, Slc16a11, Prmt2, Dmgdh, Gramd2a, Cabcoco1, B9d1, Pabpn1, Trat1,
Tekt4, Slc16a3, Gorasp1, Txlnb, Spag4, Cpsf4l, Fam161b, Casz1, Cdh16, Idh2, Emx2, Maob, Mrpl27, Otx1, Lamb3, Auts2, Caps2, Myo15b, Klk4, Il22ra1, Dynlt5, Vwa5b1, Jakmip1, Zfyve19, Mmab,
Sgca, Stat2, Smim1, Mest, Gale, Aadac, Fam170a, Insrr, Slc6a4, Dnah1, Arl11, Recql4, Catsperg2, Mmp13, Thbs4, Inhba, Tppp3, Eif4e1b, Adamts13, Apoa5, Araf, Cngb1, Klhl18, DEFB130B, Nms,
Atp2c2, Nudt8, Adam2, Hcn4, Znrf1, Las1l, Cldn4, Dnah3, Lss, Catsper1, Gmip, Zswim2, Wdr64, Spa17, Gpihbp1, Upf3b, Lkaaear1, Kcnj15, Sack1g, Dnah17, Paqr5, Matn1, Syngr3, Spaca6, Ptprq,
Zfp488, Ift20, Stx16, ZNF384, Pnma3, Kri1, Dpm2, Parp6, OR12D3, Cby3, Oscar, Mat1a, Gpr101, Qrfp, Ptger3, Pgrmc1, Dpysl5, Ppm1m, Mefv, Dpep1, Prop1, Fam3b, Cd300lf, Islr2, Or4e2,
Fmo4, Pcgf2, Or6k2, Crygn, Gigyf1, Timm44, Gnas, Niban3, Slc43a1, P2rx1, Rps6kl1, Pmvk, Capn8, Or2d3, Gcm2, Armc6, Tm6sf1, Sh3rf2, Cfp, Atp6v1e1, Flnc, Celf6, Tpi1, Tcaf1, Txndc2,
Mpg, Actn2, Fam216a, Sell, Gdf15, Armcx4, Tmem234, Sp8, Smg5, Csn1s1, Tnfrsf18, Samd11, Vsig2, Krt36, Chrd, Iqce, Pfkfb1, Gchfr, Rhbdf2, Cd300a, Myl4, Slc18a2, Golga4, Trpm1, Pdhx,
Cmya5, Nudt14, Mafg, Hdac6, Dthd1, Vstm5, Kcnj1, Saxo2, Muc13, Rpgrip1, Rab26, Tg, Fgd5, Ypel3, Grb10, Socs1, Neil2, Vill, Slc36a2, Tango2, Meltf, Cngb3, Mgp, Enpp7, Resp18,
Ankrd24, Gpx3, Kctd19, Mfrp, Nt5c1b, F10, Idh3g, Lyrm1, Muc5b, Ddc, Tmie, Eme2, Il17f, Dnaaf6, Tnfrsf8, Ark2c, Glipr1l2, Cmss1, Pnck, Fank1, Padi1, Rtl9, Trpc7, Edf1, Tma7,
Gfi1b, Ppy, Trabd, Cgref1, Nop10, Fxyd6, Serpine3, Nkx3-1, Amelx, Muc6, Tfap2b, Emilin1, Ehbp1l1, Spic, Ush1c, Slc34a1, Macc1, Pcyt2, Phkg2, Gfap, Helz2, Nbeal2, Lrrc31, Anapc16, Acer1,
Krtdap, Zcchc18, Higd1a, Akap8l, Efcab12, Or10c1, Cfap251, Mapkbp1, Srrt, Ciz1, Tubb2a, Dlk1, Cpne5, Tceal3, Surf2, Aass, Lrit3, Sema4a, Scnn1g, Krt9, Crisp2

Gene list: GSE235234 2 V 3 CORTICOSTERONE MOUSE
Study: GSE235234
